Gene list: CPC014 HEPG2 6H-p8624-10.0
Species: Homo sapiens
Database: Enrichr library LINCS L1000 Chem Pert
Set type: genes differentially expressed after treatment with a drug or compound
Resource: https://clue.io/

Up-regulated or higher (107):
- AFF1 (ALF transcription elongation factor 1)
- AKIRIN2-AS1
- AKR1A1 (aldo-keto reductase family 1 member A1)
- ALG8 (ALG8 alpha-1,3-glucosyltransferase)
- ANXA2P2 (annexin A2 pseudogene 2)
- APAF1 (apoptotic peptidase activating factor 1)
- ARHGAP19 (Rho GTPase activating protein 19)
- ARHGAP22 (Rho GTPase activating protein 22)
- ARHGAP33 (Rho GTPase activating protein 33)
- ASMTL (acetylserotonin O-methyltransferase like)
- ATN1 (atrophin 1)
- ATP6V0A1 (ATPase H+ transporting V0 subunit a1)
- BAIAP3 (BAI1 associated protein 3)
- BCKDHB (branched chain keto acid dehydrogenase E1 subunit beta)
- BICD2 (BICD cargo adaptor 2)
- CACYBP (calcyclin binding protein)
- CAD (carbamoyl-phosphate synthetase 2, aspartate transcarbamylase, and dihydroorotase)
- CCND2 (cyclin D2)
- CLCNKB (chloride voltage-gated channel Kb)
- CMAS (cytidine monophosphate N-acetylneuraminic acid synthetase)
- COCH (cochlin)
- COPZ1 (coat protein complex I subunit zeta 1)
- CPNE6 (copine 6)
- CPOX (coproporphyrinogen oxidase)
- CTRB2 (chymotrypsinogen B2)
- DDX27 (DEAD-box helicase 27)
- DIMT1 (DIM1 rRNA methyltransferase and ribosome maturation factor)
- DMAC2 (distal membrane arm assembly component 2)
- EI24 (EI24 autophagy associated transmembrane protein)
- GABBR2 (gamma-aminobutyric acid type B receptor subunit 2)
- GNL3L (G protein nucleolar 3 like)
- GYG2 (glycogenin 2)
- HAX1 (HCLS1 associated protein X-1)
- HBB (hemoglobin subunit beta)
- HNF4A (hepatocyte nuclear factor 4 alpha)
- HNRNPA3 (heterogeneous nuclear ribonucleoprotein A3)
- HTR3A (5-hydroxytryptamine receptor 3A)
- HUS1 (HUS1 checkpoint clamp component)
- IDH3A (isocitrate dehydrogenase (NAD(+)) 3 catalytic subunit alpha)
- IER3IP1 (immediate early response 3 interacting protein 1)
- IGHM (immunoglobulin heavy constant mu)
- IGSF3 (immunoglobulin superfamily member 3)
- INHBE (inhibin subunit beta E)
- IQCH (IQ motif containing H)
- ITGBL1 (integrin subunit beta like 1)
- KAZN (kazrin, periplakin interacting protein)
- KDELR2 (KDEL endoplasmic reticulum protein retention receptor 2)
- KDM4A (lysine demethylase 4A)
- KLHDC8A (kelch domain containing 8A)
- KRT16 (keratin 16)
- LAMA2 (laminin subunit alpha 2)
- LGR4 (leucine rich repeat containing G protein-coupled receptor 4)
- LHCGR (luteinizing hormone/choriogonadotropin receptor)
- LPCAT4 (lysophosphatidylcholine acyltransferase 4)
- MAPRE3 (microtubule associated protein RP/EB family member 3)
- MARS1 (methionyl-tRNA synthetase 1)
- MDN1 (midasin AAA ATPase 1)
- MPP3 (MAGUK p55 scaffold protein 3)
- MSX1 (msh homeobox 1)
- MVB12B (multivesicular body subunit 12B)
- NAP1L1 (nucleosome assembly protein 1 like 1)
- NPHS1 (NPHS1 adhesion molecule, nephrin)
- NPHS2 (NPHS2 stomatin family member, podocin)
- NPRL3 (NPR3 like, GATOR1 complex subunit)
- NR4A2 (nuclear receptor subfamily 4 group A member 2)
- NRP1 (neuropilin 1)
- NUBP2 (NUBP iron-sulfur cluster assembly factor 2, cytosolic)
- NVL (nuclear VCP like)
- OGT (O-linked N-acetylglucosamine (GlcNAc) transferase)
- P2RY14 (purinergic receptor P2Y14)
- P2RY2 (purinergic receptor P2Y2)
- PATJ (PATJ crumbs cell polarity complex component)
- PGM5 (phosphoglucomutase 5)
- PLPBP (pyridoxal phosphate binding protein)
- PLXNB2 (plexin B2)
- POU4F2 (POU class 4 homeobox 2)
- POU4F3 (POU class 4 homeobox 3)
- PPFIBP2 (PPFIB scaffold protein 2)
- PPIA (peptidylprolyl isomerase A)
- PPID (peptidylprolyl isomerase D)
- PPP1R7 (protein phosphatase 1 regulatory subunit 7)
- PRDM2 (PR/SET domain 2)
- PRPF4 (pre-mRNA splicing tri-snRNP complex factor PRPF4)
- PRR16 (proline rich 16)
- PTMA (prothymosin alpha)
- PTPN13 (protein tyrosine phosphatase non-receptor type 13)
- PVALB (parvalbumin)
- QKI (QKI, KH domain containing RNA binding)
- RB1 (RB transcriptional corepressor 1)
- RBCK1 (RANBP2-type and C3HC4-type zinc finger containing 1)
- RFC5 (replication factor C subunit 5)
- SPICE1 (spindle and centriole associated protein 1)
- TCP10L (t-complex 10 like)
- TEAD3 (TEA domain transcription factor 3)
- TFDP2 (transcription factor Dp-2)
- TG (thyroglobulin)
- TGM1 (transglutaminase 1)
- TGM2 (transglutaminase 2)
- TM4SF1 (transmembrane 4 L six family member 1)
- TMPO (thymopoietin)
- TOR1AIP1 (torsin 1A interacting protein 1)
- TOX4 (TOX high mobility group box family member 4)
- ULK2 (unc-51 like autophagy activating kinase 2)
- ZKSCAN4 (zinc finger with KRAB and SCAN domains 4)
- ZNF10 (zinc finger protein 10)
- ZNF821 (zinc finger protein 821)
- ZNF83 (zinc finger protein 83)

Down-regulated or lower (80):
- OXA1L (OXA1L mitochondrial inner membrane insertase)
- DPY19L2P2 (DPY19L2 pseudogene 2)
- SLC25A14 (solute carrier family 25 member 14)
- PPAT (phosphoribosyl pyrophosphate amidotransferase)
- ANXA11 (annexin A11)
- ARHGAP32 (Rho GTPase activating protein 32)
- CYLD (CYLD lysine 63 deubiquitinase)
- CARMIL1 (capping protein regulator and myosin 1 linker 1)
- YJU2 (YJU2 splicing factor homolog)
- HCG4B (HLA complex group 4B)
- BNC2 (basonuclin zinc finger protein 2)
- CACNB1 (calcium voltage-gated channel auxiliary subunit beta 1)
- DR1 (down-regulator of transcription 1)
- ADRB3 (adrenoceptor beta 3)
- JMJD6 (jumonji domain containing 6, arginine demethylase and lysine hydroxylase)
- FBXW7 (F-box and WD repeat domain containing 7)
- HGFAC (HGF activator)
- KXD1 (KxDL motif containing 1)
- CDC25B (cell division cycle 25B)
- HFE (homeostatic iron regulator)
- SFN (stratifin)
- CACNA1I (calcium voltage-gated channel subunit alpha1 I)
- EML3 (EMAP like 3)
- CTRL (chymotrypsin like)
- CREM (cAMP responsive element modulator)
- KIF14 (kinesin family member 14)
- JADE2 (jade family PHD finger 2)
- NPEPL1 (aminopeptidase like 1)
- BTG3 (BTG anti-proliferation factor 3)
- FBXL12 (F-box and leucine rich repeat protein 12)
- EGFR (epidermal growth factor receptor)
- MNAT1 (MNAT1 component of CDK activating kinase)
- ESS2 (ess-2 spliceosome associated protein)
- BSPRY (B-box and SPRY domain containing)
- RPN1 (ribophorin I)
- FGFR2 (fibroblast growth factor receptor 2)
- GNAS (GNAS complex locus)
- CHD7 (chromodomain helicase DNA binding protein 7)
- CCL5 (C-C motif chemokine ligand 5)
- CHIC2 (cysteine rich hydrophobic domain 2)
- STAT5B (signal transducer and activator of transcription 5B)
- TMEM97 (transmembrane protein 97)
- RFC2 (replication factor C subunit 2)
- NOP16 (NOP16 nucleolar protein)
- ATP6V1D (ATPase H+ transporting V1 subunit D)
- RNH1 (ribonuclease/angiogenin inhibitor 1)
- FAM163A (family with sequence similarity 163 member A)
- KLHL21 (kelch like family member 21)
- BMP15 (bone morphogenetic protein 15)
- HROB (homologous recombination factor with OB-fold)
- ABCC6 (ATP binding cassette subfamily C member 6)
- IGSF9B (immunoglobulin superfamily member 9B)
- PLXNA1 (plexin A1)
- CASP3 (caspase 3)
- EHMT1 (euchromatic histone lysine methyltransferase 1)
- CORO1A (coronin 1A)
- ARHGAP25 (Rho GTPase activating protein 25)
- SH3BP5 (SH3 domain binding protein 5)
- DMP1 (dentin matrix acidic phosphoprotein 1)
- ARID5B (AT-rich interaction domain 5B)
- CNTLN (centlein)
- ICAM3 (intercellular adhesion molecule 3)
- HADHB (hydroxyacyl-CoA dehydrogenase trifunctional multienzyme complex subunit beta)
- CENPC (centromere protein C)
- FKBP4 (FKBP prolyl isomerase 4)
- C3 (complement C3)
- USP14 (ubiquitin specific peptidase 14)
- RHOV (ras homolog family member V)
- DIAPH1 (diaphanous related formin 1)
- PGRMC1 (progesterone receptor membrane component 1)
- PTK2B (protein tyrosine kinase 2 beta)
- CAPRIN1 (cell cycle associated protein 1)
- DAXX (death domain associated protein)
- SKIC2 (SKI2 subunit of superkiller complex)
- RAB11B (RAB11B, member RAS oncogene family)
- ZNF586 (zinc finger protein 586)
- SMNDC1 (survival motor neuron domain containing 1)
- NALF2 (NALCN channel auxiliary factor 2)
- NNT (nicotinamide nucleotide transhydrogenase)
- DNAH17 (dynein axonemal heavy chain 17)
